Response to ferroptosis inducing chemical in 786-O, ML-210 5 µM
Homo sapiens, BioGRID ORCS

KO of hit genes with negative log -fold scores resulted in increased sensitivity to the ferroptosis inducing ML-210, KO of hit genes with a positive log-fold score resulted in increased resistance to ferroptosis inducing ML-210

Cells: 786-O (Renal Cell Carcinoma Cell Line)
Setup: Drug Exposure, 8 Days, ML-210 5 µM
Phenotype: response to chemicals
Library: Brunello (human) (CRISPRn, knockout, Cas9)
Format: Pool, positive and negative selection
Genes scored: 23972
Analysis: Log2 Fold Change (L2FC)
Hit criterion: Score.2 (p-Value) > 1.3
Study: Zou Y (2019), PMID 30962421

Hits (1812):
ACSL4, TMEM164, AGPAT3, PSMD4, KEAP1, POR, FAR1, TAS2R63P, TXNDC17, AGPS, SIAH2-AS1, 105372707, PEX5, GNPAT, CDC50A, SMG9, INTS15, PEX19, GON4L, FOSL1, OR4K11P, PAICS, MEMO1P1, 107984298, RETSAT,
PEX12, MBOAT7, EPAS1, MMD, LCMT2, SELENOI, PEX16, PEX2, LOC107987115, CYCSP3, LOC105379364, PEX7, ADRM1, PSMD10P2, LOC107986934, LOC107986925, MED12, KCTD9P2, NR2F2, CFAP410, PRPS2, SMG7, OR4K15, DNAJC19P9, OR8B8,
PRAMEF30P, BABAM1, MRGPRD, AKR1B10P1, INTS10, UBQLN3, FUNDC2P1, FECH, EP300, ZNF865, DYNLL1P7, HMBS, 107984758, DLST, SUPT20H, OR52K3P, PSMC3, NO_CURRENT_186, HIRIP3, PDAP1P2, LOC101928525, PEX13, PDAP1, ATXN7L3, ZFP82,
INTS6, ELOVL5, H2AZ1-DT, RPL7L1P11, RPL7P17, RPL7L1P14, GPBP1, PEX1, TCEAL1, TMEM147, SFR1P1, BCDIN3D-AS1, OR5AR1, SHOC2, USP22, TFRC, LOC100129144, SLCO4A1, LANCL1-AS1, OGDH, IGFALS, BCKDK, EFNA5, LOC105376070, LINC02402,
LOC390308, TFAP2E-AS1, S100A11P1, DPY19L2P2, SEC14L1, LOC107987299, SELENOP, CITED1, PEX6, CIPC, HAL, DNAJC19, APCDD1L, PRRC2C, H2AP, KIAA2012-AS1, KAT2A, FOXK1, MAP4K5, SRCAP-AS1, LOC101927432, TMEM108, MAGIX, CAVIN3, LOC101927825,
NRK, FOXO4, PEX10, PSMD10, TADA2B, CDX4, ATP2A1, PABPC4L, CSAD, GPR25, VEZF1, CRYBB1, RAB41, TMEM41B, NUDT12, HSPA14, SMG8, VNN1, PSMD3, GUCY2F, INTS12, KLHL34, GRIN1, TNFRSF12A, B3GALT5,
BEX2, PNMA5, RPA4, 105370165, TM2D2, CSK, CABIN1, DHCR7, RSL1D1-DT, KCTD9, KLF16, ATG14, TTC23L, IL33, PELI3, STEAP3, STEAP3-AS1, OR8B4, FUT2, LOC105447645, ITM2A, CCSAP, JUN, SAC3D1, VAMP2,
ESX1, FADS2, STK26, SLC4A3, SAT1, ANTXR1, ATP2C1, MYL9, GSPT1, TCEAL7, ARHGAP4, ZNF426, GBX1, AKAP4, MOCS2, TOMM5, MUC1, LPCAT3, SCYL3, ATXN7, HINT2, ITGB7, DENND10P1, PRDM15, P2RY10,
PEX3, RBM3, ANKRD34C, CCNC, SHMT2, PROKR2, PTPRN, LANCL2, RNASET2, KY, TWSG1, OBI1, PJA1, ZNF785, ZNF804A, ACRV1, TMEM42, ZNF404, KRT31, GRB2, CUL3, ATG4A, KRTAP5-7, ZNF716, BTN1A1,
ABCA1, NFATC2, TGFBR2, PGRMC1, TIMM8A, LOC107987046, PELI2, TNFRSF10B, IRS4, SLFN5, H2BW2, TBC1D8B, HSPA6, OR9I1, RILP, ECI1, OR2B3, SPCS1, E2F1, MAGEA9, MAGEA9B, C15orf62, TAF9B, MUSTN1, CDR2,
HRH4, PIWIL4, SRPX2, TIGD7, DAZAP2, TCP11X1, PRSS8, SAGE1, SLC1A5, DDX1, INO80E, PBDC1, DNAAF6, CPT1B, CEBPG, CNBP, KRT84, SALL2, RGS8, ME2, HNRNPUL1, DHRS7B, GABRR2, KRTAP24-1, ABCA9,
JUNB, CCKBR, LALBA, PPIH, PLP1, YWHAH-AS1, LRRC26, KRTAP19-7, ESRRA, ZNF160, CLEC5A, CBLL2, RCBTB2, TCEAL8, APOOL, USP16, UGCG, CD300C, PARP9, LOC105374071, AWAT2, SELENOK, ATG16L1, CD86, ZNF727,
UBA7, TIMM23, TCP11X2, TRIM17, TNS2, DGAT2, OPHN1, SLC7A2, C2orf68, COL6A1, CRYGA, UBE2M, FGF6, CXorf66, TMEM201, KCNF1, EPG5, SLC6A14, RCAN1, RFXAP, TP53INP2, HSF2, AKAP17A, CHM, ARNT,
TPRN, NO_CURRENT_204, NKIRAS2, LMNTD2, LDHAL6B, SLC38A8, KDM1A, BID, NO_CURRENT_104, PXMP4, IL13RA2, YIPF6, ASB5, ANKRD16, BASP1, APOL4, CNOT12, ALAD, ANGPTL6, KRTAP19-2, BEND6, OR51B2, AKNAD1, RANBP10, ATP11A,
MAPK1, OTUD6A, GPBAR1, KLHL4, COLEC10, TRPC5OS, TMEM95, FREM2, LINC02866, TCIM, LPGAT1, PROKR1, ASCL4, ACAT1, STRN4, C1orf115, INPP5E, EXT2, 105373302, TCEAL3, ARG2, NCOA4, PLCG1, FAM89B, IGFBP2,
IL10RB, ARHGEF33, GORASP1, AR, NEFH, PGP, RRAD, SULT1A3, SULT1A4, TIMM8B, ITGAD, NES, PEX26, ATXN2L, RCE1, NXF1, SLAMF6, NO_CURRENT_95, MRGBP, KIR2DS5, SLC25A1, MOB2, RHOXF1, CHRNA4, ANKLE1,
MAGEE1, MAGEE2, LOC107985664, F9, CMKLR1, MSH3, XKRX, ARMCX6, TEX50, UROD, RNF114, H2BW1, GALM, SPINT2, NO_CURRENT_105, CT45A11P, OR56A5, GPRASP2, ETS2, IRAK1, IFNA5, KIR2DL1, TMX4, FGFR1, NTN5,
DLGAP4-AS1, TADA3, DUSP18, ZNF326, SLC25A20, SPATA6, LENG9, NHSL2, ANKDD1B, GP1BB, PROS1, TTC29, NEU1, NDUFS2, CCNQ, ORMDL3, BBC3, KRTAP19-3, NXF2, NXF2B, ZNF681, PIGP, PUM1, ZNF221, CRYBA2,
KIR2DS4, ARL13A, ATP10A, PPP1R14A, RASIP1, VIPR1, SPACA3, SEC62, UBR5, GHRLOS, GHRL, SLC35G4, PIGV, SUPT20HL2, TAS2R7, CXorf65, CYSTM1, NLGN3, HCRT, ELSPBP1, PVR, SERPINC1, MORC4, RFESD, SLC10A7,
LDB1, LY9, CEACAM5, CREBBP, ZC3HC1, DEFB103A, DEFB103B, KLF10, TSPAN13, EQTN, TSLIG3B, ZNF302, RBM15B, LOC107986583, PIGW, C5AR1, FGF16, SIGLEC9, ZHX1, PABPC5, FMO4, ASB15, DOK3, DMRTC1B, DMRTC1,
NALF2, TMEM35A, ADAMTS5, IL32, PGRMC2, LINC02913, TMEM185B, SLC61A1, TAF6L, NO_CURRENT_202, GPR55, TMEM266, TNFSF13, MAGEB1, OPN1LW, CBLC, PTPN11, SPANXN3, MTMR8, CFP, FGF21, ZCCHC18, TMEM186, SGF29, ALAS1,
FADS1, SNAI1, RIPPLY1, ETV2, HBE1, METRN, CLDN2, RPGR, FUT2BP, ZNF256, MS4A1, RBM10, NXF3, CDK5RAP3, ATG101, GALE, RNF5, TERB1, SDHAF1, NOCT, ATP6V1B1, DHRS2, TRMT2B, ADAM29, TBC1D10A,
DHRS3, NETO2, ZNF575, MAGEC1, BACH1, YIPF5, ZP1, B3GALT6, ATP7B, CLK3, FKBP3, MAPK1IP1L, TPSAB1, LRIG3, MYH11, FAM76B, ACVR2B, SP140L, PLG, TIPRL, IRF2BPL, CCDC8, ZNF594, CCDC50, ARF4,
SLC25A53, CHDH, NO_CURRENT_34, TMPRSS11A, LOC101929372, MDK, FLNA, KLHL7, ZNF14, KLHL10, PSG6, ANXA9, SPON1, NOS1AP, NLRP5, MGAT2, LOXHD1, AQP12A, IFNA2, TCEAL6, IFNA7, PI3, PFKL, TFE3, TSPY16P,
TSPY17P, DPP9, CALML3-AS1, CALML3, PPEF1, ATG4B, LRRC17, WRN, PSG7, NRIP1, RAB40A, GLA, TAS2R19, ZC3H12B, PSMC4, FLT3LG, ADH7, TMEM219, GAS2, KRTAP5-8, SLC25A18, TMC5, TPSB2, IL6ST, PIM1,
NOMO2, IL1RAPL2, PTPN14, GAGE12E, GAGE12D, GAGE12C, ANKRD45, SYTL5, MEAF6, TUFT1, PLPP1, CT55, TAPBPL, C6orf58, FGGY, TRPC5, SACK1E, SOCS1, GAGE12H, TAF8, CHKB-CPT1B, ZC3H14, HASPIN, TMEM255A, ZNF705B,
PABPC1L2A, PABPC1L2B, SNURF, GLCE, GAGE2A, IL7, CFAP184, CFAP184-OT1, GAGE12G, GAGE12F, GAGE12B, HLA-DRB5, OCEL1, LL0XNC01-250H12.3, LOC107987053, GAGE10, RHOXF1-AS1, NME1-NME2, ZNF705G, SLC35E4, CT45A1, TXNRD1, CHRNA2, SLX1B-SULT1A4, SLX1A-SULT1A3,
CNGA3, CT45A3, GAGE1, CT45A10, CEACAM16-AS1, CT45A2, CT45A8, CT45A9, VPS13C, ZNF263, GAGE13, CT45A6, CT45A7, CT45A5, ARMCX5-GPRASP2, MYO1E, CT47B1, PRH1-TAS2R14, TSPEAR, POTEI, PDXDC1, UGT1A10, UGT1A8, UGT1A, TBC1D3P1-DHX40P1,
105371103, MYO10, VPS13D, 105371098, 105376753, NPIPA1, NPIPA2, USP17L12, USP17L21, SPDYE5, COG5, PKD1P1, USP17L13, MS4A4A, AGAP5, FAM86KP, ARHGAP11B-DT, KIAA1671, USP17L8, ZNG1F, USP17L25, USP17L24, USP17L27, USP17L26, USP17L29,
USP17L28, USP17L5, USP17L30, DAB1, SLC35F1, USP17L17, LOC402329, USP17L10, FAM66E, USP17L20, TBC1D3, POLR2J4, USP17L15, PRAMEF9, MBD3L2, PPIAL4C, PPIAL4H, USP17L14P, OR2A1-AS1, SEC22B4P, FAM66B, TBC1D3E, TBC1D3P1, TBC1D3P2, ARHGEF35-AS1,
USP17L1, FAM66D, USP17L4, HOXC4, OR4F3, OR4F16, OR4F29, POLR2J2, CHURC1-FNTB, LOC392187, USP17L3, TBC1D3C, USP17L18, USP17L11, USP17L9P, USP17L22, USP17L19, USP17L7, ANKRD20A3P, POLR2J3, ANKRD20A2P, SPDYE18, PRAMEF25, PRAMEF26, USP17L2,
CPLANE1, FAM66A, TBC1D3F, ARHGEF34P, SPDYE2, SPDYE6, SPDYE2B, AGAP6, ZNG1C, ZNG1E, RIPOR2, PRKAR1A, LOC100421094, CNEP1R1, POTEB3, USP17L16P, GOLGA8R, PMF1-BGLAP, USP17L6P, PPIAL4A, ANKRD20A1, LOC102723502, MZT2A, CTAGE15, PRAMEF5,
B3GALT1, TBC1D3I, TBC1D3K, ACSL1, ZNG1B, 105370978, POTEB2, POTEB, USO1, MTA1, SPDYE16, ARL2-SNX15, RNF103-CHMP3, CYGB, PRCD, PRAMEF6, RABGAP1, RAD51B, SUFU, WDR89, PCDH15, DRC8, CTAGE4, CTAGE8, DHRSX,
OR4F5, PPIAP13, ARHGAP15, NXN, 100420851, AGAP13P, NTMT1, PIK3CB, LIMS1, AGAP12P, GOLGA8O, FOXD4L3, FOXD4L6, PPIAP31, PAPOLA, CTAGE6, FAM25G, FAM25C, TBC1D3L, TBC1D3D, GTF2H2, TTC27, GOLGA6L4, GOLGA6L5P, ZBTB8A,
PPIAP40, ATIC, OPRM1, DCBLD2, SULT1C4, AGAP9, NPY4R2, ARIH1, LOC100420852, AGAP14P, GOLGA6L17P, CORO1C, SLC5A10, SUPT6H, TBC1D3H, LOC102724117, HOXD3, GOLGA8B, GOLGA8A, LOC105377407, ANXA8, GRM1, PABPN1, DEFB129, DPH1,
DYNC1H1, MBOAT1, PPIAP22, PPIAP29, FOXD4L1, CCDC71L, CTB-30L5.1, AGAP10P, AGAP7P, MPHOSPH6, LIMS4, LIMS3-LOC440895, TRPM3, RNASEK-C17orf49, GNB1L, LOC100505915, LOC102724687, CKAP5, TBC1D3G, EXOSC4, VPS26A, OR1B1, NSF, MFAP1, TMX2,
ACTR3, C4A, L3MBTL2, IFT46, CSTPP1, HBEGF, PPP2R5E, ATP6V1E1, BAZ2B, C1QTNF9B, NPY4R, TAMM41, SLC26A8, GOLGA6L19, GOLGA6L10, ACTR10, DDX19A, LRRC4, BET1L, DDX59, PRMT5-DT, NOP58, AGAP4, THSD7B, POTEJ,
GABPB1, CCDC3, UBE2L3, TBC1D3B, UBE2F-SCLY, MEIKIN, OR1E2, DIPK1A, POTEM, CTSE, PPIAP18, ALG13, SPATA21, SPAG11A, SPAG11B, ATR, SRGAP2C, PPIAP8, POLR1C, PCID2, DISP1, SCNN1A, TRIM14, RNF213, CASKIN1,
GXYLT1, ARRDC2, EPRS1, RPL17, DPP3, LYRM4, C4B_2, C4B, MESD, CSE1L, SAMD4B, DUSP11, CA5A, TM9SF3, LGALS9C, C10orf90, CCDC137, FRMD3, PPIAP11, PMF1, CHMP3, OVCA2, PPP1CB, STAG3, TAF6,
HIVEP1, PPIAP9, SMIM1, SPIRE2, ZNF623, CRKL, LIMS3, PPIAP19, LIX1-AS1, SLC26A7, PUS3, HYLS1, WIPI1, ZNF286B, ARRDC1, LEMD2, UBA2, TPST2, SLC25A3, BTNL8, NARS1, ZNF830, MMS22L, AAK1, PKM,
TSNAXIP1, SRP14, EIF2B5, VARS1, DNM2, STMN1, FZD9, POP1, IPCEF1, RPL18A, FNTB, GNPNAT1-DT, PEDS1-UBE2V1, POLR2D, NBEAL1, ANAPC13, BUB3, GOT2, FGF22, RPS15A, TRAPPC2L, MIS18BP1, FXN, SEC31A, ATP6V0A4,
DNAH17, FBXW11, GRB10, ANAPC1, EDNRB, HIGD1A, RAB19, NHLRC2, PEDS1, PRP4K, C17orf100, ASH2L, RBBP4, RPF2, NUP107, CA8, GTF2H2C_2, RPL18, YRDC, COP1, FOXD4L5, COPS5, UBE2G2, GTF2H3, RBKS,
IST1, MIDEAS, GTF2A2, THOC5, IFNA14, MIR3667HG, RPL23A, EP400, SF3B1, NDUFA2, MIS18A, TSC22D2, EIF6, PCDH7, AFMID, VWA1, PSMA7, UMPS, RAB23, LOC105369764, AQP6, POLR3B, ZNF286A, PPIAP64, USP37,
RPP25L, CTNNBL1, DDX51, DEF8, BLOC1S2, ANKRD30A, OIP5, CDC27, DCUN1D4, CCT2, NOL12, PPIAP72, GPR107, L1TD1, UBAP1, NOP10, LONP1, NPVF, ABHD13, EIF3M, GTSE1, FKBP2, MCM4, SLC25A10, VPS53,
MMS19, KRT23, DNAJA2, GRSF1, EIF3I, AP3B1, BMP8A, RPL24, RPS27L, ARMC7, ZBTB48, IPO9, ADAM23, TP53RK, SS18L2, ZDHHC12, NCAPD2, DBX2, HAUS4, TRIM33, ECT2, POLR2L, FAM157B, UCP2, NEDD1,
HLA-DPB1, SLC44A5, MED11, SAP30BP, UBA1, NOL8, IPO7, CLSPN, SNAPC1, DDI2, PIAS3, FERMT2, GLMN, HSD17B12, FANK1, ACSL3, HYOU1, GNMT, SYTL3, PRMT5, ABHD3, UNC50, MRTO4, SRGAP2B, TCP1,
ARMH3, SEC13, FCER2, LOC105376722, RPL8, SLC7A11, GDE1, NUBP1, RPTOR, RPS24, ANXA8L1, TRAPPC2, NELFB, TXN, NSMCE2, EIF3E, ZNF154, GFPT1, ZNF706, RRS1, DNAJC5B, MED21, CENPK, RPS17, GTF2H1,
DOK4, C8G, MRPL41, FEM1C, SLC25A31, RPAP2, CR1L, NCDN, LSM8, PLIN3, ZNF556, TPT1, PSTK, MVD, REV3L, DGCR8, POP4, FIGNL2, MTA2, ARPC1A, CNIH4, GMPS, PPP5C, MAFA, PHB2,
NAPG, TMEM278, ATXN7L3-AS1, UBTF, CCL13, LACTB2, RAD21L1, ECD, DUX4L9, DUX4L1, DUX4L2, DUX4L3, DUX4L4, DUX4L5, DUX4L6, DUX4L7, RAN, ADCY4, CHD4, SF1, SLC6A3, IGFN1, RBM19, RNASEK, SRRM2,
MEIS2, CDC40, TEX36, KIF18B, TUBB, PSMB4, LSM5, PPIL4, EIF3D, ZNF510, FAM157A, RBSN, AIFM2, DNAJC11, DPY30, TRIM27, POLR3H, GET1, PPP1R12A, ANAPC2, ENTPD8, PRPF40A, CDC42, HSP90B1, SUPT4H1,
TSPOAP1-AS1, LOC649352, NAA50, PLK1, UTP23, URI1, INTS7, PCDHB16, MAP3K2, SEC23A, UBE2D3, AAMP, PTK2, ELP4, TEN1, SETD7, H2AC11, RPL26, ARHGEF10L, NGLY1, CDH2, OBP2A, EIF3A, WDR46, DARS1,
FLAD1, PPL, ARHGDIA, SLC2A7, RBBP8NL, ANAPC4, TBCC, THAP11, ATF2, POLD1, TRRAP, GTF3C3, SMN1, SMN2, COPS3, DR1, DKC1, OR2M5, TRIP6, ATRIP, AHDC1, TOP2A, CINP, LSM11, ESS2,
WDR74, ZNF548, RNF19A, CNOT7, ARFIP2, ABCE1, SNRNP35, ZNF502, FOXD4L4, RTF1, NMD3, BBIP1, PEX11G, DYNC1I2, WFDC12, GEMIN4, LGALS9B, BRF2, KTI12, WDR70, RPP14, CDC45, HPS4, BIRC5, RAB1A,
ADO, TSC1, ZNF618, PSMG4, TRAPPC2B, RAD51C, SLC25A28, CKS1BP6, CKS1BP7, FUBP3, EIF1AD, CDO1, EXOSC5, NDUFA9, LMAN2, OR5C1, C8orf74, NACA, COL25A1, TRMT5, BANP, TIMCC, GOLGA7, CTC1, RAB15,
MKX, MIR100HG, BLID, 105377323, STARD7, NOL9, EEIG1, XIRP1, HPX, GREM1, ICE2, SEC61A1, MRGPRX1, GTF3C4, SASS6, MRPL49, NAA15, AMD1, ZNF574, GTF3A, ZBTB2, RPS28, RPL5, PPP3CC, PSMB2,
TRAPPC11, PRDX5, PSMB1, AKAP5, GET3, LRRC8C, EIF2B4, MZB1, DHX35, USF1, KPNA4, TRIM52, SPACA9, DHPS, RPS19, GPHRA, GPHRB, PLRG1, NFS1, HSPA9, SNRPD1, CGRRF1, TPSG1, UBB, SERPINA1,
H1-3, UBE3D, NEB, ASL, NTM, URB2, RAB21, MYEOV, LINC02067, RPL23AP42, AGT, MRPS35, TEAD3, WASHC2A, 285464, ATP5MF-PTCD1, PELP1, RPF1, TONSL, MGST1, LLGL1, RPP30, TERF2, SLC38A2, CD63,
COPS6, LY6S, TRAPPC5, WDR77, DDX41, BRD8, RPL37A, GFER, ZFP36L1, OGT, SRP19, ACTR1A, PFDN2, XRN2, DHX36, CHMP6, MVK, ITGA6, BRCA1, SCAP, GALNT3, B3GALT1-AS1, POLA2, GEMIN8, GGPS1,
TAF11, LOC105371755, DAD1, RACK1, PA2G4, XRCC5, RLIG1, NOC3L, RPL39P38, CCDC183, RPP38, GTF3C5, GTPBP1, RABGGTB, TLN1, FTH1, PMVK, SLURP1, UBE2I, OTUB1, WDR43, RBM18, LSG1, RPE65, ABT1,
PPP1R7, TMCC2, FAM120A, ZC3H8, LAMTOR5, DCTN6, SARS2, SOD1, POLR2G, WDR73, GINS2, LOC105377056, EXOSC2, SOCS3, UBE2K, WASHC4, UXT, AKIRIN1, EXTL2, FANCG, CAPZB, CPSF4, DHX33, NSMCE4A, SRSF1,
ATP5F1D, SLC45A4, PHF5A, GOLGA2, CDRT15P14, CDRT15P6, CDRT15P12, CDRT15P7, XPA, H3C1, ID4, CENPM, GPR21, MAPT-AS1, SAYSD1, DDAH1, APC, TAP1, DCTN2, CENATAC, YTHDF2, PRPF19, RPA3, PKD1, ALDOA,
CCT4, PHB1, PELO, PAK1IP1, USPL1, RPSA, ERCC2, ZNF862, NUP155, RPL36AL, PRR16, MAD2L1BP, TNPO1, SLTM, PRXL2B, LCP2, TINF2, TOMM70, URB1, MARCHF5, MED18, DET1, BNIP1, RPL19, ZNF821,
EEFSEC, DICER1, PNKP, DPAGT1, STAMBP, ISCU, ANAPC15, IMP4, PSMA2, RPL7A, LOC105378690, KLHL33, MRPL12, PSMB5, CIAO2B, GMPPB, NQO2, RER1, TPI1, FAM120A2P, ARMCX4, PTMA, NUDT21, RWDD3-DT, NUCLEOLIN,
VPS51, CDC42P6, GBA3, PTCD1, RMP64, PRC1-AS1, PRC1, RMI1, RPLP2, CCDC93, POLR2MP1, AHCTF1, ANAPC11, MBTPS1, CHST14, AGPAT2, NDUFB1, GPR15LG, ATOH1, SYT10, CIMIP6, RPL36AP21, CERS2, ZNF285CP, RBM15,
SKIL, AASDHPPT, FRMPD1, CKS1BP2, CKS1BP3, ITGA6-AS1, EIF4G1, SNRNP40, EXOC8, PCBP1, MCM7, RGP1, SERTAD3, ILF3, DDX54, LTO1, MTRNR2L12, RPL32P3, EIF3B, RANBP1, TTC1, TPRKB, ARL2, MAU2, POLD2,
SEPHS2, PCF11, SPPL2C, ATP6V1D, NAA10, DDX52, NDUFB9, CDC26P1, RPL19P9, HSPD1P4, CRCP, SEPSECS, CPSF2, ADAM12, 100132070, 100133301, PSMB3, PPIE, AAAS, HSCB, FBP1, TECR, GPX4, PMPCA, RFC5,
EIF3G, TBX1, VPS52, ELAC2, CKAP2, TRAPPC4, GADD45G, NLRP6, 105374806, GAPDH, LRP8, XRCC3, SCARB1, TTC4, WDR18, DDX19A-DT, AHCYL1, ATP5F1A, GET4, SYMPK, UBE2N, TMEM250, PHC1P1, EWSR1, POLR2E,
POLR1E, RNMT, CDRT15P8, LOC102724750, LOC728554, ABHD17AP6, TIMM10, RAB3IL1, GEMIN6, SUPT5H, ELOF1, TSSK2, EHMT2, EIF4E, NCAPD3, ABTB1, RCC1, CCDC144CP, RPS18, HMGB1P10, HMGB1P1, UTP20, CYB5B, B4GALT3, SREK1IP1P1,
PRAMEF36P, PRAMEF34P, LIF, EEF1G, SRSF6, VPS25, RPS18P12, RPS18P13, NELFCD, RAB12, ZNHIT3, MLST8, GPN1, RAD9A, MTMR6, ACOT8, CMTR1, NIP7, FAU, ZBTB26, IL6-AS1, CA4, USP7, NABP2, ARMC10P1,
VPS28, CTDNEP1, ZC3H13, FTH1P8, FTH1P7, FTH1P23, FAM157C, NOC2L, NHP2, TAF1C, ELOB, CYP3A4, HSPE1P2, TBCB, SNRNP25, ZCRB1, LOC647264, LOC102723968, PDCD6P1, LOC105378291, 107987437, RITA1, ABHD17AP4, FNTA, UBE2L1,
SYVN1, CIAO1, SCLY, PHF5AP1, FTH1P16, UBA3, LOC100129492, ELOVL1, LOC101928041, LOC102723382, LOC105379417, HSPA9-AS1, LOC105379426, RSL24D1P3, RSL24D1P1, RSL24D1P7, RPL36AP41, FDXR, 107987144, BTF3P15, BTF3P11, SSX13P, GINS1, MOB4P2, 107984612,
OR2L1P, PSMG3, LOC105370459, MSANTD3P1, 105375356, LOC389473, MED8, IPO13, RANGAP1, TIMM9P2, BTF3P3, LOC101060067, HOXD4, GNG5P3, RANBP1P1, LINC01994, EIF4EP3, UBE2V1P1, MYL12AP1, DNAJC8P1, PTMAP10, PTMAP3, PTMAP2, PTMAP7, EEF1B2P7,
COX17P1, SLC26A8-AS1, BTF3P13, THAP5P1, DPH3, BBIP1P1, LOC107985256, LOC729998, CKS1BP1, CHCHD4P4, UBBP4, HIGD1AP1
